Gene list: Downregulated Influenza Pa-X Ribonuclease GSE120183 4
Species: Homo sapiens
Database: Enrichr library RNAseq Automatic GEO Signatures Human
Study: GSE120183
Set type: genes differentially expressed between conditions of a GEO RNA-seq study

Up-regulated or higher (250):
AC005682.6 AC009022.1 ADCY10 ADM5 AHSA1 ANKRD26P1 AOC4P APOL1 APOL2 APOL3 APOL6 ATF3 B2M BAG3 BATF2 BST2 C1R C5orf63 CAMK4 CASP7 CBX4 CCDC163 CCL5 CCN2 CD274
CDH18 CDKN1A CLK1 CMPK2 CRISPLD2 CRTAM CXCL10 CXCL8 CXCR4 CYP39A1 DCAF4L1 DDIT3 DDN DDR2 DDX60 DDX60L DGKI DHX58 DNAJA1 DNAJB1 DNAJB11 DNAJB9 DTX3L DUSP6 EFNB2
ENC1 EPSTI1 ERICH3 FBXW10B FERMT3 FNDC7 FOS FOSB FRG2B GADD45A GADD45B GBP1 GBP3 GCNA GYS2 HBA2 HBEGF HCLS1 HELZ2 HERC5 HERC6 HERPUD1 HLA-B HLA-C HLA-E
HLA-F HOXB8 HSF5 HSPA1A HSPA1B HSPA4L HSPA5 HSPA6 HSPB1 HSPB8 HSPE1-MOB4 HSPH1 ID2 IDO1 IFI16 IFI27 IFI35 IFI44 IFI44L IFI6 IFIH1 IFIT1 IFIT2 IFIT3 IFIT5
IFITM1 IFITM10 IFITM3 IFNB1 IFNL1 IFNL2 IFNL3 IFNL4 IL32 IQCB1 IRF1 IRF4 IRF7 IRF9 ISG15 ITGA9 KIF4B KLF4 LAMP3 LAP3 LDHC LGALS3BP MAFB MICB MKNK2
MROH3P MSH4 MSX1 MX1 MX2 MXD1 MYD88 NAALAD2 NCOA7 NGFR NLRC5 NT5C3A NUP210L NUTM2D NXF1 OAS1 OAS2 OAS3 OASL OIT3 PARP10 PARP12 PARP14 PARP9 PCDH10
PCDH19 PCF11 PGF PKD1L1 PLAAT4 PLAUR PLEKHA4 PLSCR1 PMAIP1 PML PNPT1 PPM1K PPP1R15A PSMB8 PSMB9 PSME1 PSME2 PYGM RAB30 RASGRP3 RBBP6 RCC2P7 RFPL2 RGS2 RGS5
RIGI RND1 RND3 RNF19B RP11-113K21.3 RP11-325P15.2 RP11-368J21.3 RP11-466G12.3 RP11-468E2.4 RP11-598P20.5 RP11-64B16.2 RPS6P20 RSAD2 RYBP S100A5 SACK1E SAMD9 SAMD9L SAMHD1 SELPLG SEMA7A SERPINA3 SERPINH1 SERTAD1 SESN2
SHFL SLA SLC30A1 SLC45A2 SLC6A13 SLC6A3 SNAI1 SORBS1 SP100 SP110 SPRY4 STAT1 STAT2 TAP1 TBX3 TCEAL9 TDRD7 TENT5A TENT5C TEX14 TFF1 TG TGM2 THAP2 THEMIS2
TLR3 TMED7-TICAM2 TNFRSF10D TNFSF10 TRANK1 TRIM14 TRIM21 TRIM26 TRIM38 TRIM55 TRIM69 TSPYL2 TSPYL4 TUFT1 TXNIP UBA7 UBE2L6 USP18 WDR49 XAF1 ZC3HAV1 ZFAND2A ZNF280A ZNF596 ZNFX1

Down-regulated or lower (250):
ABHD15 AC009060.2 AC019097.7 ACVR2B AKAP1 AKAP10 ALDH1B1 AMIGO1 ANGEL1 ANKRD28 ANKRD9 ANKS6 AP5S1 APPL1 ARAP1 AREL1 ARFGEF2 ARFIP1 ARHGAP29 ARHGAP42 ARNT ARNT2 ARPIN ATP2B1 ATR
BAP1 BLTP2 BMAL2 BOK BRI3BP BTBD10 C14orf132 C19orf48P CAMKK2 CARD10 CBX6 CC2D2A CCDC85C CCNF CD59 CDAN1 CDCA7L CENPO CEP44 CEP68 CH507-9B2.5 CHEK1 CHMP6 CLN8 CMTM4
CNPPD1 COG8 CREBZF CUTC CXXC5 CYBC1 CYREN DCAF1 DCAF4 DCAF8 DGKQ DHX32 DNAJC14 DNAJC5 DUS2 E2F1 E2F2 ECT2 ELK4 EMG1 EXO1 FAABTP FADD FAM187A FAM20B
FAM219A FBXL4 FBXO34 FITM2 FN3KRP GAB2 GATC GCLC GNL3L GPR39 GPRIN2 GSR HAVCR1 HEATR3 HIF1AN HILPDA HJURP HS1BP3 HTR1D HTRA2 HYLS1 ICMT ITCH JPT2 JRK
KATNBL1 KHNYN KIAA1143 KIF18A KLHDC2 KLHL22 KLHL23 LIG3 LIMD1 LRRC14 LRRC20 LYRM7 MEAK7 MED22 METTL16 METTL8 MIB1 MIEF2 MIR1915HG MLPH MMP24 MOB2 MRM1 MRPL49 MSH6
MTM1 N4BP2 NAA40 NCOA3 NEMP1 NIPAL3 NLN NLRX1 NOP9 NT5DC2 NUDCD3 NUDT18 NUP43 NXPE3 OSGIN2 PAQR4 PAQR5 PDCD7 PDE1C PELI3 PEX5 PGAM5 PGAP4 PIGV PIK3R4
PLEKHG3 PLPP2 POLA2 POLL POLR1A POLR2B POLR2D POLRMT PPP1R3C PRKAR2A PSKH1 PTGR3 PTPN14 PYCR3 RCAN3 RETREG2 RETREG3 RFC3 RFFL RGP1 RIC1 RIMS3 RMND5B RNF121 RNF169
RNF19A RP11-1070B7.1 RP11-110J1.2 RP11-124L9.1 RPS6KA1 RTL6 RXRA SACK1H SCRN1 SGTB SIRT1 SLC12A4 SLC29A3 SLC35E2B SLC46A1 SLC9A7 SMAD3 SMAD5 SNX33 ST6GAL2 STK4 STRADA STRIP1 SYNJ2 SYS1
TBC1D16 TBL1XR1 TCEANC2 TGFBR1 TIGD2 TIMM10B TMEM101 TMEM120B TMEM164 TMEM170B TMEM187 TMEM250 TMTC4 TNFRSF1A TNS3 TRAF2 TRIM16L TRIM65 TRIML2 TRPC4AP TTLL4 TUB TXNRD1 UBASH3B UMPS
UNC119B URB1 WASL WDHD1 WDR6 WWP2 XIAP XRCC3 XYLT2 YARS2 ZBED4 ZBTB25 ZDHHC20 ZFP90 ZFYVE9 ZMAT3 ZMYM1 ZNF287 ZNF395 ZNF526 ZNF623 ZNF672 ZNF687 ZNF740 ZYG11B
